# CRCGN017_MCF10A.TP53.M_24H:P09

Organism: Homo sapiens
Source: Harmonizome dataset Carcinogenome Chemical Perturbation Carcinogenicity Signatures
Set type: small molecule perturbation
Association: gene-small molecule perturbation associations by differential expression of gene following small molecule perturbation
Measurement: gene expression by L1000 assay

procarbazine 10.98 um perturbation at 24 h in MCF10A.TP53.M (Carcinogenome)

Increased expression (21):
PLCB3, AGR2, LGMN, MEF2C, BMP4, SRC, MICALL1, UBQLN2, MAMLD1, MAST2, KLHL9, BACE2, HYOU1, CYP2C18, TNNI2, CERK, ACAA1, SLC5A6, NFKBIE, MYBPC1, YTHDF1

Decreased expression (11):
KIF14 COG2 BAG3 PUF60 FABP5 BASP1 PCNA NUSAP1 NGRN MTFR1 ADIPOR1
